BHLHA15 KO MOUSE GSE34232 CREEDSID GENE 172 DOWN
Mus musculus (genes given as human orthologs), ChEA3 benchmark signatures

Content: genes that go down after a single transcription factor is knocked out, knocked down or overexpressed (GEO study)

Genes (296):
TST, TRAM1, FIGN, BICD1, ZC3H12B, ERP27, EDEM3, GDPGP1, GPRC5C, NOMO1, RRAGD, FXYD6, CIB2, TMEM214, AK3, TTYH1, PAIP2B, GMPPB, ISCA2, SLC33A1, SH3BGRL2, ALDH18A1, ALDH7A1, CREB3L2, NXPH2,
ETNK1, LRRC26, H4C11, GCDH, SPDEF, PON3, SLC46A3, MTHFD2, SLC1A5, SLC7A3, FOXP2, NES, SLC24A3, JTB, ABCB6, TRABD, ALDH1L2, ZBTB18, KIF1B, ATP13A1, PLEKHA1, UCHL5, SLC35F5, FGF21, PRSS1,
GNB5, SLC6A15, KDM1B, EGF, GAL, CTRC, FAT3, SLC12A2, NECAP1, NPDC1, TSPAN13, PRSS3, COPZ2, TTC13, SUSD2, TMEM219, GOT1, TMEM150A, NANS, PYCR1, CEACAM1, PLPP5, PRDM15, PKP4, ITIH4,
RCL1, QPCTL, KIF16B, P2RX4, UPF2, FERMT2, GBGT1, MANSC1, PROM2, AGTPBP1, RPS6KA2, SERPINI1, GCK, DOCK4, C1RL, KDELR3, LARP4, CTH, CDO1, MRO, RRM2, PWWP2B, TBCE, DOCK1, NPHS1,
CLDN8, LARGE2, ERGIC2, LRRN1, RALBP1, SRM, RIOK3, CPE, MIR711, KCMF1, CLPTM1L, ABCF2, SMPDL3A, NUDT22, PLCXD2, SLC7A5, SPCS3, KCNJ14, RAB26, AP3S1, LYRM9, GBP4, CEP76, UNC79, MFGE8,
AIG1, SUGP1, TUBA4A, RPS6KB1, ESRRG, DIXDC1, RNY1, RAPGEF5, SFXN1, ASAH2, REG3G, PECR, DGKA, MAP3K20, OSTM1, IMPDH1, UBA5, CAMK2B, ERICH5, GJB2, FUOM, DENND4A, GJB1, SLC7A1, MIR718,
IFFO2, ANKRD24, UNC5A, SLC17A9, DEAF1, CRY1, BRCC3, ASL, SLC35E3, DHRS1, HTRA2, SARDH, HABP2, MAT1A, ADH1A, GRN, GGT1, SLC9A9, DHCR7, ITGA1, RAB27A, RFNG, BIN1, INKA2, BMP3,
SELENOF, LYAR, SLC30A1, TMEM63B, FAM171A1, LRRC8B, HBS1L, GABRA4, SYNE4, ASNS, ERGIC1, NUDT4, MLPH, HSD17B13, PDLIM1, DPP7, KDR, CEP44, R3HCC1, ODC1, ASB8, CRLF1, DUSP26, LZTR1, DMXL2,
DYNLL1, DIO1, MYO1D, SMARCC2, EXTL1, GPD1, TRPV6, MCTP2, REXO2, TMED6, NEK6, CLDN9, YIPF6, ZSWIM1, FUT1, BHLHA15, NHERF2, MPHOSPH10, ARFGAP3, ALG11, NIPAL2, GLTP, ADM2, RANBP3L, TRAF3IP3,
PI4K2B, PFAS, ZRANB3, P2RY14, RPS27L, ALG3, SERP1, ASB6, EHF, KCNK6, BTG2, THOP1, GDPD1, NTAQ1, GNE, DDO, KLF10, MTMR10, PCK2, DERL3, LARS1, TTC7B, KCNK1, PSAT1, SLC6A4,
PYCR2, MYO5C, NCKAP5, FRY, DNAJC1, PLA2G1B, CPOX, ELL2, CABP1, AASS, QTRT1, NUCB2, DHRS7, SLC30A7, HARS1, SEC11C, FN3K, MIA2, TMEM184C, SPCS1, LMF2, PAM, SLC7A11, TEX30, GLP1R,
SLC16A5, XIST, DAGLA, LCP1, BCKDK, MIB1, QSER1, REEP6, SLC7A2, DUSP22, QSOX2, UFM1, RAB3D, NFASC, CD9, AZGP1, HID1, PADI2, CABP2, CCRL2, MYO16
